Organism: Homo sapiens
Source: Harmonizome dataset NIBR DRUG-seq U2OS MoA Box Gene Expression Profiles
Set type: drug perturbation
Association: gene-drug perturbation associations by differential expression of gene following drug perturbation
Measurement: gene expression by RNA-seq

Increased expression (114):
- RPS27 (ribosomal protein S27)
- RPS15 (ribosomal protein S15)
- ROMO1 (reactive oxygen species modulator 1)
- RPL37A (ribosomal protein L37a)
- UBC (ubiquitin C)
- MZT2A (mitotic spindle organizing protein 2A)
- BLVRB (biliverdin reductase B)
- COX5B (cytochrome c oxidase subunit 5B)
- RPL18 (ribosomal protein L18)
- GSTP1 (glutathione S-transferase pi 1)
- MYL12B (myosin light chain 12B)
- TIMM17B (translocase of inner mitochondrial membrane 17B)
- TMEM9 (transmembrane protein 9)
- NDUFB10 (NADH:ubiquinone oxidoreductase subunit B10)
- NDUFA11 (NADH:ubiquinone oxidoreductase subunit A11)
- TMEM109 (transmembrane protein 109)
- RPL18A (ribosomal protein L18a)
- POLR2E (RNA polymerase II, I and III subunit E)
- RPL28 (ribosomal protein L28)
- MLF2 (myeloid leukemia factor 2)
- RPL38 (ribosomal protein L38)
- RPLP1 (ribosomal protein lateral stalk subunit P1)
- TBCB (tubulin folding cofactor B)
- COX6B1 (cytochrome c oxidase subunit 6B1)
- RPL35A (ribosomal protein L35a)
- HSD17B10 (hydroxysteroid 17-beta dehydrogenase 10)
- COX8A (cytochrome c oxidase subunit 8A)
- MZT2B (mitotic spindle organizing protein 2B)
- NDUFA9 (NADH:ubiquinone oxidoreductase subunit A9)
- COMMD4 (COMM domain containing 4)
- UNCX (UNC homeobox)
- NDUFB7 (NADH:ubiquinone oxidoreductase subunit B7)
- FAU (FAU ubiquitin like and ribosomal protein S30 fusion)
- VPS28 (VPS28 subunit of ESCRT-I)
- SNRPD2 (small nuclear ribonucleoprotein D2 polypeptide)
- UQCR10 (ubiquinol-cytochrome c reductase, complex III subunit X)
- LAMTOR4 (late endosomal/lysosomal adaptor, MAPK and MTOR activator 4)
- SSR4 (signal sequence receptor subunit 4)
- C12orf57 (chromosome 12 open reading frame 57)
- RPS3 (ribosomal protein S3)
- CCND3 (cyclin D3)
- ASL (argininosuccinate lyase)
- SEC61A1 (SEC61 translocon subunit alpha 1)
- S100A6 (S100 calcium binding protein A6)
- CAPNS1 (calpain small subunit 1)
- UQCR11 (ubiquinol-cytochrome c reductase, complex III subunit XI)
- CALR (calreticulin)
- RPLP2 (ribosomal protein lateral stalk subunit P2)
- NF2 (NF2, moesin-ezrin-radixin like (MERLIN) tumor suppressor)
- UBA52 (ubiquitin A-52 residue ribosomal protein fusion product 1)
- NDUFA13 (NADH:ubiquinone oxidoreductase subunit A13)
- PLEKHJ1 (pleckstrin homology domain containing J1)
- RPL15 (ribosomal protein L15)
- AP2S1 (adaptor related protein complex 2 subunit sigma 1)
- LMNA (lamin A/C)
- RPS19 (ribosomal protein S19)
- RPS14 (ribosomal protein S14)
- YDJC (YdjC chitooligosaccharide deacetylase homolog)
- RPS5 (ribosomal protein S5)
- NDUFC2 (NADH:ubiquinone oxidoreductase subunit C2)
- PIKFYVE (phosphoinositide kinase, FYVE-type zinc finger containing)
- KRT17 (keratin 17)
- NDUFV3 (NADH:ubiquinone oxidoreductase subunit V3)
- HDGF (heparin binding growth factor)
- NDUFV1 (NADH:ubiquinone oxidoreductase core subunit V1)
- SSNA1 (SS nuclear autoantigen 1)
- PLEC (plectin)
- P4HB (prolyl 4-hydroxylase subunit beta)
- UTP18 (UTP18 small subunit processome component)
- PTRHD1 (peptidyl-tRNA hydrolase domain containing 1)
- NR2F6 (nuclear receptor subfamily 2 group F member 6)
- NDUFA3 (NADH:ubiquinone oxidoreductase subunit A3)
- MRC2 (mannose receptor C-type 2)
- RPL41 (ribosomal protein L41)
- RBM38 (RNA binding motif protein 38)
- ZNRD2 (zinc ribbon domain containing 2)
- MFGE8 (milk fat globule EGF and factor V/VIII domain containing)
- MTLN (mitoregulin)
- NAA38 (N-alpha-acetyltransferase 38, NatC auxiliary subunit)
- S100A2 (S100 calcium binding protein A2)
- DNPH1 (2'-deoxynucleoside 5'-phosphate N-hydrolase 1)
- MVP (major vault protein)
- SNRPB (small nuclear ribonucleoprotein polypeptides B and B1)
- PEX14 (peroxisomal biogenesis factor 14)
- PTGES2 (prostaglandin E synthase 2)
- LRRC47 (leucine rich repeat containing 47)
- PSMB6 (proteasome 20S subunit beta 6)
- SNX8 (sorting nexin 8)
- NPPC (natriuretic peptide C)
- TIMP1 (TIMP metallopeptidase inhibitor 1)
- GADD45GIP1 (GADD45G interacting protein 1)
- EIF5AL1 (eukaryotic translation initiation factor 5A like 1)
- HMGA1 (high mobility group AT-hook 1)
- CST3 (cystatin C)
- LGALS1 (galectin 1)
- GSDMD (gasdermin D)
- POLR2H (RNA polymerase II, I and III subunit H)
- OAZ1 (ornithine decarboxylase antizyme 1)
- KEAP1 (kelch like ECH associated protein 1)
- SPANXB1 (SPANX family member B1)
- TNNI3 (troponin I3, cardiac type)
- MAP7D1 (MAP7 domain containing 1)
- NHP2 (NHP2 ribonucleoprotein)
- PGAM4 (phosphoglycerate mutase family member 4)
- S100A9 (S100 calcium binding protein A9)
- PHPT1 (phosphohistidine phosphatase 1)
- SIGMAR1 (sigma receptor chaperone 1)
- DNASE1 (deoxyribonuclease 1)
- METRN (meteorin, glial cell differentiation regulator)
- DOK7 (docking protein 7)
- PSMD1 (proteasome 26S subunit, non-ATPase 1)
- MICALL1 (MICAL like 1)
- FTL (ferritin light chain)
- BCL7C (BAF chromatin remodeling complex subunit BCL7C)

Decreased expression (37):
- RPL11 (ribosomal protein L11)
- MCM3 (minichromosome maintenance complex component 3)
- MAGED1 (MAGE family member D1)
- RBFA (ribosome binding factor A)
- NFKBIA (NFKB inhibitor alpha)
- VIM (vimentin)
- FHL2 (four and a half LIM domains 2)
- LRRC37B (leucine rich repeat containing 37B)
- RBPJ (recombination signal binding protein for immunoglobulin kappa J region)
- RPL23 (ribosomal protein L23)
- URGCP-MRPS24 (URGCP-MRPS24 readthrough)
- VAPA (VAMP associated protein A)
- ACTG1 (actin gamma 1)
- KPNB1 (karyopherin subunit beta 1)
- MYL6 (myosin light chain 6)
- PABPC4 (poly(A) binding protein cytoplasmic 4)
- KTN1 (kinectin 1)
- PRAME (PRAME nuclear receptor transcriptional regulator)
- RPS4X (ribosomal protein S4 X-linked)
- JDP2 (Jun dimerization protein 2)
- LAYN (layilin)
- INTS4 (integrator complex subunit 4)
- KIF5B (kinesin family member 5B)
- TAF7 (TATA-box binding protein associated factor 7)
- RRM2 (ribonucleotide reductase regulatory subunit M2)
- CMTM3 (CKLF like MARVEL transmembrane domain containing 3)
- RXYLT1 (ribitol xylosyltransferase 1)
- CUTA (cutA divalent cation tolerance homolog)
- TPT1 (tumor protein, translationally-controlled 1)
- MAGEF1 (MAGE family member F1)
- ANXA5 (annexin A5)
- CENPF (centromere protein F)
- EI24 (EI24 autophagy associated transmembrane protein)
- YBX1 (Y-box binding protein 1)
- XAGE1A (X antigen family member 1A)
- ACTN1 (actinin alpha 1)
- MAGEA1 (MAGE family member A1)

Gene set: BB-84-DG64_0.01uM
Dose=0.01uM (Novartis)
